# Eed Small intestinal crypts Knockout GSE81576

Organism: Mus musculus
Source: Enrichr library RNA-Seq Disease Gene and Drug Signatures from GEO
Set type: genes differentially expressed between conditions of a GEO RNA-seq study
Resource: http://www.ncbi.nlm.nih.gov/geo/

Up-regulated or higher (732):
Arpc1b, Ptp4a2, Etv6, Rps3a2, Rpl29, Ephx1, Eif1, Eif3e, Morf4l1, Rplp1, Mknk2, Kcnq1, Prdx1, Mapk3, Tubb5, Rpl24, Rpl7a, Slc35a3, Ces2a, Arf1, Ube2d3, Gpi1, Gm15427, Myh14, Slc6a6,
Hnrnpa1, Tspan1, Smarca4, Cdkn1a, Lamc2, Rpl31, Ugt2b34, Igf2, Ptp4a1, Nans, S100a11, Mgat5, Cdhr5, Gdi2, Sprr2a2, Hnrnpa0, Bpnt2, Arpc2, Lama5, Gm10163, Rps2, Hyou1, Sort1, Tcf25, Dennd4c,
Rpl36a, Ptp4a3, Klk1, Ahcyl2, Lpp, Sdcbp, Gm10275, Tagln2, Cep170b, Matr3, Tpm3, Tmsb4x, Klhdc7a, Tdg, Atp5f1a, Nphs1, Prpf8, Rpl19, Cltc, G3bp2, Tpd52, Rplp0, Acly, Actb, Eif4g1,
Chchd2, Prrc2a, Tgfbr2, Sft2d2, mt-Nd2, Tmprss2, Hsd17b13, Eif3l, Xbp1, Ctsd, Ddx5, Igha, Picalm, Tns3, Fam3d, Tpt1, M6pr, Ogdh, Arfgef1, Hsp90ab1, Tmprss4, Nckap1, Rpl3-ps1, Tmbim6, Zfp36l1,
Rack1, Atp6v1b2, Eif2s3y, Krt7, Fcgbp, Guca2a, Bclaf1, Prkci, Bmi1, Rps19, Rab3d, Serf2, Itgb4, Gm8420, Pdxdc1, Eprs1, Sorbs2, Mpzl2, Rpl23, Gsr, Eml4, Txnip, Morf4l2, Gpd1, Clptm1l,
Sf3b1, Calr, Bzw1, Akr1a1, Defa30, Dbi, Rps3, Tmed2, Vcl, Slc26a2, Sct, Pkm, Tpr, F11r, Cmpk1, Rps4x, Rpl8, Jup, Psme4, Cd24a, Utrn, Itgb1, Sh3bgrl2, Rpl13a, Cotl1,
P4hb, Ubr4, Paics, Emp1, mt-Nd6, Ephb2, Gm29216, Pglyrp1, Nucleolin, Plpp2, Ddb1, Eif4a2, Slc39a14, Ywhaq, Rbbp7, Aldh2, Nedd4, Myo7b, Gfpt1, Ctnnd1, Gm15500, Bltp2, Eif4b, Far1, Myo1a,
Rps16, Rpl32, Npm1, Ets2, Eif4g2, Cldn2, Samd9l, Rps7-ps3, Lgr4, Gmds, G3bp1, Creb3l1, Hk2, Rpl41, Eef1b2, Gm10240, Ca2, Flnb, Dnajc10, Krt19, Galnt7, Nudt4, Ccnl2, Muc13, Dstn,
Gss, Serp1, Stard10, Cfl1, Myo15b, Top2a, Cttn, Sulf2, Amd1, Defa27, Cd164, Rps10, Rpl4, Gpd2, Ap2b1, Cpd, Prpf40a, Itm2b, Ceacam1, Sox4, Agr2, Lmna, Agrn, Rpl26, Rnasel,
Nherf1, Rcc2, Rpsa-ps10, Trip12, Soat1, Qsox1, Anxa3, Rpl13, Eef1g, Eef1a1, Rps27l, Rps18, Chp1, Pdia6, Rps27a, Krt8, Scin, Ly6e, mt-Co1, H2-K1, Igfbp4, Ces2g, Eif4h, Anxa1, Eif3a,
Krt4, Sema3c, Cyp4f14, Defa34, Eif4a1, Lamp2, Ergic1, Tm4sf4, Serpinb1a, Cs, Chd4, Cystm1, Abcc4, Tff3, Galnt12, Parm1, Cct2, Deptor, Tcf12, Bax, Rnase4, Lypd8, Gnb2, Tuba1b, Rps20,
Ehf, Hnrnpdl, Cldn4, Oaz1, Clca4b, Ces2c, Slc60a1, Nfe2l2, Rpl3, Gm8730, Reg3g, Rpl28, Reg3b, Cenpb, Bmpr1a, S100a6, Nisch, Eif2s3x, Areg, Surf4, Slc5a1, Rps6-ps4, Rpl10a, Rpl10a-ps1, Kif5b, Shisa5,
Arhgdia, Prss32, Rnf128, Ucp2, Ddx17, Cxadr, Papss2, Rps5, Rpl39, Cdh1, Rps6, Tmem176b, Gm13370, Copa, Ftl1, Zmat3, Ptma, Homer2, Tapbp, Hgfac, Mgam, Ei24, Spink4, Plk2, Mmp15,
Gm15459, Gpa33, Eif2s2, Sytl2, Tmem45b, Eps8l2, Ctnna1, Lgals3bp, Myl12b, Elapor1, Plec, Spcs3, Atp1a1, Caprin1, Aldoa, Rpl18a, Srrm2, Prom1, Rps17, Bsg, Gm10182, Mcl1, Cyb5b, Tspan8, Plxnb2,
Gas6, H3f3b, Ctsb, Btg2, Ppp1cb, Atp9a, Hspa8, Cd81, Dhx9, Pdcd6ip, B4galt6, Gda, Ccnd1, Rnf43, Sord, Hmga2, Apob, Ccnd2, H2-T23, Rpl30, Cpm, Rps24, Fam234a, Hdlbp, Hnrnpa3,
Agps, Pdha1, Gm5641, Ldha, Ybx1, Eno1, Abhd2, Calm1, H3f3a, Ipo5, Idh1, Eif5, Perp, Fam20b, Mlec, Vil1, Capns1, Larp1, Trim25, Eif2ak2, Ezr, Plxna1, Rps11, Tpm1, Fuca1,
Rps27, Gm9625, Pabpc1, Mdh1, Pcbp1, Rrbp1, Lman2, Odc1, Tmem59, Lmo7, Apoa1, Ptprf, Kcne3, Irf7, Btf3, Rpsa, Rpl27, Rpl22, Cmas, Vcp-rs, Plscr1, Slc12a8, Pigr, Gcnt3, Rpl35a,
Rps13-ps1, Hspa5, Rpl37a, Akt1, Mxd4, Naca, Rpl35rt, Hdgf, Ctnnb1, C4bp, Gsta4, Oasl2, mt-Nd3, Rps12-ps3, Sf3b2, Cct3, Rplp2, Spint2, Abce1, Rpl9, Atp2a3, Rpl27a, Csnk1a1, Rps9, Reg4,
Ddx6, Pfn1, Btg1, Eif3f, Ptbp1, Myo6, Rpl38, Etnk1, Cap1, Slc12a2, Wfdc2, Nhsl3, Tbc1d9, Atp5f1b, Fkbp4, Ccng1, App, Emp2, Pabpc4, Uba1, Tsc22d1, Igf2r, Gm7536, Chga, Ifitm3,
Pum2, Mdm4, Defa17, Ywhaz, Anxa4, Pgk1, Ranbp2, Slk, Prap1, Igf2bp3, mt-Co3, Sprr2a3, Slc25a5, Ccl6, Gsto1, Rps15a, Clstn1, Adam10, Ctsh, Skp1, Gm5869, Cnbp, Hmgb1, Mptx1, Rps23,
Ptprd, Uba52, Lad1, Arf3, Rps8, Cd44, Ncstn, Prkar1a, Hnrnpk, Calm3, Arf4, Pdk1, Slc38a6, Snrnp70, Dhcr24, Cd63, Ckmt1, Mki67, Csde1, Defa23, Ltf, Hnrnpab, Mgat3, Eef2, Ppp1r1b,
Selenop, Chgb, Actg1, Ankrd17, Iqgap1, Krt18, Hnrnpf, Noct, Pdia3, Tjp1, Atp1b1, Cmtm4, Rps28, Kpnb1, Ces2e, Ubc, Cfb, Exoc4, Serbp1, Pebp1, Rap1gap, Eda2r, Trp53inp1, Rpl5, Oat,
Lrrc59, Ifit1bl1, Gnb1, Nucks1, Mgst1, Sdc1, Rps3a3, Cyp1b1, Gm13456, Muc2, Txnrd1, Ifit1, Fth1, Tpt1-ps3, Clu, Rps14, Set, Wars1, Nopchap1, Dsc2, Elf3, Tjp2, Ncoa4, Rdh10, Eif3h,
Calm2, Cybrd1, mt-Co2, Gapdh, Nucb1, AC149090, Sod1, Ddx21, Flna, Rnf213, Slc25a4, Sprr2a1, Sec31a, Tubb4b, Mme, Tle5, Ca9, Rpl10, Cyp3a13, Rsrp1, mt-Nd1, Rps13, Canx, Tm9sf3, Adh1,
Laptm4a, Sec16a, Plac8, Ppib, Acsm3, Capzb, Chd9, Huwe1, Fxyd3, Snd1, Lasp1, Dpp4, Rps21, Cdhr2, Rpl37rt, Pklr, Tm9sf2, Ubb, Pcbp2, Myl6, Hmga1, Sec61a1, Gnas, Psrc1, Golm1,
Vdac2, Rpl18, Aplp2, Cep85, Vars1, mt-Nd5, Cd2ap, Ppia, Pgd, Parp14, Sox9, Aqp1, Rpl17, Rpl15, Pla2g2f, Lars2, Myh9, Cdc42, Prps2, Kit, RP23-179K7, Slc25a3, Gpx2, Tst, Rpl12,
Gm21596, Sypl1, Mat2a, Hsp90aa1, Arpc5, Mybbp1a, Cox4i1, Lamp1, Lgals4, Mlph, Tnks2, Rab15, Txndc5, Srsf1, Qars1, Eif5a, Sema4g, Myadm, Lgals9, Phlda1, Son, Rpl35, Hnrnph1, Fau, Nap1l1,
Rpl23a-ps3, Rpl23a, Top2b, Ahnak, Ahcy, Shroom3, Slc38a1, Rpl14, Gip, Dsg2, Sppl2a, Thbs1, Tax1bp1, Rps26, mt-Atp6, Trim44, Rps23-ps1, Rps15, Actn4, Lap3, Cct5, Myo18a, Sema4a, Clic1, Rps29, Rpl6,
Acsl5, Cyp1a1, Eif3b, Rpl11, Tm4sf5, Smoc2, mt-Nd4, Anpep, Gm4631, Ak3, Rps25, Fat1, Hnrnpu, Ncapd2, Rpl7, Glul, Anxa2, Rpl14-ps1, Ptbp3, Clca1, Eif3c, Fam120a, Cldn7, Ywhae, Lct,
Macf1, Tor1aip2, Ipo7, Prdx6, Apoa4

Down-regulated or lower (858):
Hsd17b4, Noct, Cyb5b, Mt1, Sass6, GM10040, Ctnnal1, Acy1, Prkar2a, Nr3c1, Birc5, Kdm5c, Kif21a, Rbl1, Ciita, Ncapg2, Dhrs11, Alkbh5, Defa17, Nrip1, Mlx, Pank3, Slc7a8, Sucla2, Dsg2,
Sema7a, Ano9, Gas2l3, Rplp0, Gucy2c, Pik3c2a, Ankle1, Treh, Cnn3, Slco3a1, Myrfl, Pgm1, Vipr1, Lgals2, Zwilch, Gm10273, Arl6ip1, Dcn, Rps15a, Top2a, Fgfbp1, Mastl, Pcnx1, Mical2, Defa40,
Erap1, Mlxipl, Chpt1, Cep295, Cd302, H2-DMa, Sult6b2, Acaa2, Abcb7, Ndfip2, Nr5a2, Rad54l, Arhgap11a, Ect2, Abcg2, Cat, Herc1, Smc2, Clec2h, Kpna2rt, Mgst3, Ppp1cc, Prim1, Rrm1, Trim28,
Brca1, Pcyt2, Cdk16, Mt2, Prpsap1, Clca3a2, Irf1, Nqo1, Slc5a4b, Agmat, Dmbt1, Slc30a2, Dpyd, Slc1a5, Cers2, Oxct1, Aurkb, Tac1, Hipk2, Gucd1, Ncapg, Atp5if1, Gm10288, Pnpo, Ncapd2,
Chic1, Fabp1, H2-D1, Arhgap32, Nags, Atp11c, Marcks, Rps7, Pde3a, Pttg1, Gm28661, Yes1, Ca4, Ldlr, Adh7, Sgip1, Fam13a, Ttc3, Gm28438, Aco1, Fads2, Ercc6l, Agpat4, Dsn1, Nlrp6,
Atp13a3, Gramd2b, H2-Q4, Epas1, Tbl1xr1, Rragd, Adh4, Dna2, Lpgat1, Gstp-ps, Idh3b, Rfc1, H2az2, Dnajc13, Stx17, Alpi, Hddc3, Lgr5, mt-Co3, Slc44a1, Clps, Brca2, Csnk1g3, Myo1a, Ugdh,
Pi4k2b, Epcam, Rassf4, Insig1, Hjurp, Gsk3a, Npc1l1, Rnps1-ps, Gna11, Socs2, Cdca2, Cdo1, Neil3, Apoa4, Adgrd1, Tpi1, Atp5mc3, Acadm, Epb41l4b, Rab3gap1, Ugt2b34, Tbc1d23, Mgat4a, Gm15387, Hspd1,
BC005537, Retnlb, Ak2, Mptx2, Tdg-ps, Pgrmc2, Dek, Slc25a5, Adh1, Acp5, Cdkn1b, Serping1, Atp8b1, Ccl25, Eno1b, Aldh1b1, Tgfbi, Gcnt4, Psme2, Nsd2, Ttc39b, Pou2f1, Cenpf, Hkdc1, Bpnt1,
Ano6, Isoc2a, Olfm4, Chgb, Afp, Vstm5, Stag2, Dhfr, Cyb5a, Ttk, Dhrs1, Casp7, Cenpe, Galnt6, Rb1, Creb3l3, Btnl4, Tprkb, Trappc8, Csrp2, Defa29, Sec24a, Ddi2, Sec31a, Prr11,
Card11, Uty, Sec24d, Hmgb3, Crip1, Sphk1, Met, Prlr, Epb41l3, Cdx1, Acss1, Ces1f, Otc, Gpx4, Asb13, Cps1, Slc38a6, Clca4a, Plk4, Vat1, Gsdmc4, Tacc3, Bche, Atp6v0a2, Slc17a4,
Acvr1c, Pfn1, RP24-560O24, Cgref1, Stag1, Hsph1, Hnf4g, Gclm, Surf4, Slc25a3, Uqcrc2, Smc6, Psmb10, Acadl, Gm3375, Cyp2d26, Cndp2, Lrig3, Mbnl1, Ech1, Gm21092, Kif4, Wnt3, Sar1b, Gm27149,
Tle4, Gclc, Jade1, Scp2, Map2k3, Sri, Arhgap19, Pnliprp2, Entpd5, Slc26a3, Gvin5, Adipor2, Rpl13a, Reg1, Cep192, Arhgef39, Scpep1, Gvin2, Adh5, Ugt1a7c, Cox5a, Pgm2, Col6a1, Grk6, Guca2b,
Slc16a1, Slc26a6, Kntc1, Capn9, Haus6, Nox1, Gsta2, Gm13394, Tifa, Psap, Ccna2, Ace, Ckap5, Pbrm1, Reps2, Clca3b, Nnt, Dhcr7, Pcsk9, Hectd3, Lin54, Sult1d1, Rps3a1, Itga1, Tubb2b,
Supt16, Fgf1, Ang4, Pfkp, Gipc2, Aifm1, Tep1, Ssx2ip, Qng1, Dag1, H2-Ab1, Papola, Slc27a2, Hmmr, Tk1, Cep350, Chd9, Isx, Lss, Hspg2, Usp33, Hectd4, Svip, Tnfrsf14, Pbk,
Add3, Tbc1d24, Frat2, Setd1b, Dlgap5, Cyp2b10, Gm10263, Nek2, Nuf2, H1f0, Mad2l1, Pitpna, Cluh, Kif11, H2-T27, Myb, Taf9, Hadh, Axin2, Pde5a, BC064078, Ivns1abp, Aim2, mt-Co2, Ugt1a1,
Stil, H2az1, Mgam2-ps, Rad21, Kif2c, Ptgr1, Lgr4, Aadac, Ugt2b36, Hycc1, Rgn, 9430015G10Rik, Hirip3, Glod5, Slc6a19, Hook1, Fsd1l, Sdhb, Malrd1, Gm42669, Zhx3, Pcnt, Pnrc2, Esco2, Atp5f1a,
Gvin1, E2f8, Hnrnpd, Jaml, Mtch2, Ephx2, Cdca3, Baiap2l2, Slc6a4, Idh1, Cdca7, Cyp2j6, Defa3, Bdh1, Ephb4, Pbld2, Miga1, Smc1a, Lrba, Sdha, Cdx2, Slc14a1, Kif20b, Reg3g, Cpne3,
Aldh16a1, Plp2, Pclaf, Parpbp, Anln, Bmp2k, Adgrg7, Pxylp1, C4b, Mvp, Glrx, Gvin-ps5, Fubp1, Fads1, Cyp2c66, Abat, Prdx1, Tap1, Pla2g2a, Wrn, Mmd, Rps12, mt-Nd4l, Eif2s3y, Ugt2b35,
Larp4, Utrn, Ckb, Reg3b, Cenpa, Defa38, Mgam, Pycard, Gata4, Ly75, Cask, Bub1, Nos2, Psmb8, Arhgap21, Bard1, Maz, Sfxn1, Gstm1, Plcb3, Defa23, Mgst2, Zbtb38, Smg1, L1cam,
Cntrl, Slc23a4, Aldob, Papss2, Lrp4, AY761184, Chmp4c, Eml4, Capn13, Erlin1, Slc27a4, Aspm, Ccl9, Slc25a37, Zg16, Me2, Ube2c, Enpep, Dtl, Acot11, Rbp2, Hells, Slc1a3, Dach1, Calm1,
Fmo2, Nhs, Lipg, Sis, Rps2-ps10, Ckap2l, Tmem245, Atad2, Gm6644, Pcsk1, Cip2a, Mapk13, Duox2, Mdh2, Usp1, Rims4, Defa34, Nfib, Rpl21, Slc4a4, Zfp101, Lrat, Atp2a2, Stmn1, Prkca,
Defa24, Heatr5a, Topbp1, Cnnm4, Ppp2r5a, Cast, Kif22, Gpx1, Tsku, Tap2, Bend7, Abcc2, Numb, Ndc1, Rps13, Suv39h1, P2ry1, Aqp11, Slc1a1, Pisd, Anxa13, Kdm5d, Acadvl, Psmb9, Phb1,
Defa33, Casp1, Aldh1a1, Fam234b, Slc6a20a, Foxm1, Slc35g1, Smc3, Tdg-ps2, Vcp, Clspn, Acat1, Sesn1, Snx7, Sfrp5, Nadk2, Slc2a5, Mgst1, Gip, mt-Nd1, Ogdh, Tmem97, Aoc1, Txn1, Ndufa12-ps,
B4galnt2, Uqcrc1, Pkn2, Sdhd, Dgat2, Slc25a15, H2-T3, Ddx3y, Ociad2, Hyou1, Sptssa, Cyc1, Mcm6, Knstrn, Tfg, Pigr, Acer1, Gcat, Btnl1, Cox7b, Cox7a2, Med14, Hspa5, Sema5a, Tmed4,
Nup160, Polq, Pola1, Pla2g4c, Thrb, Mlxip, Ppa1, Oat, Cdh17, Cds1, Fam117b, Sgpp1, Camk2d, Txndc17, Gp1bb, H2-Aa, Raver1, Tkfc, Aldh3a2, Melk, Cyp51, Lbr, Pdgfa, Pheta1, Gpd1,
Incenp, Bltp1, Atp5po, Atp5f1b, Gpsm2, Tmpo, Aqp4, Cit, Ccnb2, Btnl2, Serf2, Rdh7, Lgals9, Zfp367, Khk, Gcg, Serinc3, Gm42785, Pds5a, Prss32, Reg3a, Rpl10-ps3, Atad5, Nomo1, Mki67,
Slc39a5, Fasn, Vdr, Stra6l, Cdr2, Uaca, Glo1-ps, Acad11, Knl1, Rad54b, Nr1h5, Nusap1, Ipmk, Dbf4, Gm5898, Pik3r1, Lrpprc, Ggt1, Ubxn2a, Adcy6, Dynll2, Apoa1, Bub1b, Tfdp2, Styk1,
Prc1, Smc4, Zdhhc2, Cbx5, Ptbp3, Scd1, Slco2b1, Apol10a, Dcun1d4, Diaph3, Shcbp1, Coro2a, Lypd8l, Nemp1, Maoa, Dgat1, Hpd, Sgpl1, Akr1c14, Wee1, Zfp949, AI314180, Akr1c13, Fam135a, Rps18-ps6,
Gsdmc2, Cdca8, Acox1, Gm5855, mt-Cytb, Letm1, C3, Nars1, mt-Nd4, Mmp7, Elovl6, Tm6sf2, Kif15, Pyroxd2, Ugt2a3, Gpi1, Syne2, Cyp2s1, Gsr, Mcm10, Itln1, Reep6, Hmga1b, Gm13237, Lrrc59,
Defa5, Ldha, Glud1, Cnot6, Col3a1, Eed, Ccdc34, Chtf18, Gm7993, Phb2, Sec23a, Rdh11, Slfn9, Syde2, Kif14, Mttp, Spg7, Stard4, Racgap1, Cdc20, H2-T13, Hadha, Tfrc, Nupr1, Ahcyl,
Chdh, Atf4, Cd244a, mt-Nd2, Dapk2, Hif1a, Aldh9a1, Pdss1, Tgtp2, 6820431F20Rik, Prelid1, Zfp871, Crat, Zzef1, Ezh2, Fkbp4, Rpl15, Xpnpep2, Bmp3, Coq8a, B4galnt1, Prxl2b, Dsp, Pm20d1, Hmgn5,
Uhrf1, Mogat2, Hnf4a, Enpp4, Ccnb1, Pold1, Cftr, Dnah8, Por, Mogs, Rps18-ps5, Faah, Pak2, Kdm6a, Fabp2, Sec13, Clca3a1, Mms22l, Ppp1r1b, Arrb1, Lyz1, Nr1i3, Nsdhl, Ugt1a9, Ubfd1,
Rpia, Slc6a8, Suz12, Slc12a7, Tfpi, Rxra, Xbp1, Cldn15, GM9864, Pfkfb4, Clca4b, Smchd1, Sptbn1, Espl1, Cryl1, Defa31, Fmo5, Bglap3, Usp9x, Scn2b, Ugt2b5, E2f2, Tufm, Lmnb1, Iqgap3,
Gvin-ps3, Far2, Pcsk5, Pole, Fzd5, Cyb5r3, Cdk6, Adra2a, Eif2s3x, Pgam1, Stard7, Pign, Chp2, Acp3, Arg2, Larp1b, Tpx2, Ubb-ps, Spag5, Lpcat3, Cd74, Vsig10, Hmgb2, Gstm3, Trim59,
Smim24, Mptx1, Lrp1, Kif23, Erdr1x, Flvcr1, Esrrg, Phgr1

Study: GSE81576
